Organism: Homo sapiens
Source: Harmonizome dataset Tahoe Therapeutics Tahoe 100M Perturbation Atlas
Set type: drug perturbation
Association: gene-drug perturbation associations by differential expression of gene following drug perturbation
Measurement: gene expression by RNA-seq

Increased expression (100):
MACC1, NEBL, CTNNB1, FAT1, POTEF, PPP1R15A, BCL2L1, NPM1, SLC2A1, HIVEP2, RPL3, STAT1, HSP90AB1, HSPA8, PCBP2, CEMIP, APLP2, CDC42BPA, YAP1, PCLO, EEF2, ADAM19, ACTG1, MYH9, DSPP,
DNAJC5, SYNE2, DIAPH1, OSBPL10, EIF4G2, ETV6, PARD3B, MYL6, SAMD4A, NCEH1, HNRNPA1, RPS3, EZR, ARHGEF12, FLNA, ARHGAP42, MAN1A1, MYOF, RPS12, ANXA11, MCL1, ITPR3, ASAP1, EIF4B, CTDSPL,
SKAP2, PKP4, RALGAPA2, NEDD4L, GSK3B, LDHA, SFPQ, YWHAG, SMAD3, ZBTB20, TBC1D5, RPS2, DPY19L1, BCL9L, MICAL2, DCUN1D3, DYNC1H1, PDLIM5, SMYD3, CENPF, ROCK2, ENO1, WWOX, TAF1, PLSCR1,
RHPN2, ATL2, SPTBN1, MYO5B, RPL4, AKAP13, EIF4A1, RNF213, KIAA1217, MACF1, PMEPA1, DOCK5, RPS7, TXNIP, HUWE1, SAMD12, CKAP5, ST14, PRELID2, USP9X, ADAR, TNFRSF21, TPM3, IMMP2L, ANK3

Decreased expression (100):
PTMA HSPA5 GAPDH FTL TMSB10 GNAS HSP90B1 RPS6 IER3 TPT1 GOLGA4 HM13 H1-0 TMEM123 RPL35A CANX KDM3A SERPINE2 RAB1A ANKHD1 PPDPF RPS24 KRT18 ZMYND8 ARID4B
JMJD1C MKLN1 NDRG1 RPLP1 CCND1 FNDC3B HLA-A S100A10 NCOA3 PDIA3 TOP1 TAX1BP1 RTN3 CTSD EPS8 RBM39 RPS21 KMT2E MAP1LC3B CDK13 NUFIP2 AKAP12 GFPT1 SQSTM1 COPB2
RPS25 ABTB2 GMDS S100A6 AGAP1 GARS1 NIPBL SETD5 PERP STAU1 HMGA1 WSB1 HDLBP RPL34 RPL8 KDM5B UBE2E2 RPL19 NFAT5 CBFA2T2 MAML2 SLC38A1 ARFGEF2 P4HA1 RPL28
SCD RAD21 SNTB1 S100A2 PIK3C2A RHEB MTDH RABGEF1 RPS29 FUS MORF4L2 RPL32 RPS13 ZFAND3 BIRC6 MXD1 POLR2A LOC112694756 NFIA TPM4 ASH1L RIOK3 COG5 GOLGB1 CLIP2

Gene list: ETC-206_SW1417
ETC-206 perturbation in SW1417 cell line (Tahoe Therapeutics)
